LY2090314_SW 900
Homo sapiens, Harmonizome dataset Tahoe Therapeutics Tahoe 100M Perturbation Atlas

LY2090314 perturbation in SW 900 cell line (Tahoe Therapeutics)

Set type: drug perturbation
Association: gene-drug perturbation associations by differential expression of gene following drug perturbation
Measurement: gene expression by RNA-seq

Increased expression (100):
GAPDH, RNF145, NPM1, UBR5, INTS6, APLP2, COPA, RBM39, ASPH, EPS8, VCL, ELL2, SEPTIN9, PDLIM5, CRIM1, ACTR3, OGA, PABPC1, TOP1, AKAP9, PALLD, HIVEP2, HERC4, HIF1A, ZMYM2,
PICALM, DCAF6, NPAS2, PRELID2, NR3C1, NRIP1, RPH3AL, ARID4B, HELZ, ETNK1, PPFIBP1, TFPI, PUM2, NPTN, IL6ST, HUWE1, PDE8A, NFAT5, CUL3, NTN4, PRRC2C, RNF24, FAM3C, TUFT1, FERMT2,
RAB10, DNAJC3, SCFD1, TENT2, SETD5, ARID4A, AHR, BTAF1, RICTOR, CALR, ENAH, KTN1, RPL12, GOLGA4, NEK7, CPEB2, CAND1, DHX15, RPS12, OTUD7B, MT2A, TAX1BP1, SIPA1L1, HS2ST1, PSME4,
MYH9, FNDC3A, TFG, RUNX1, WASL, WWTR1, B4GALT5, ELF2, LCOR, UBA6, MACF1, TMF1, PCBP2, NHS, VMP1, RAB8B, SHB, GPRC5A, MKLN1, PCM1, DOCK5, CNOT1, GLS2, NUP58, UBE2H

Decreased expression (100):
- CYP1B1 (cytochrome P450 family 1 subfamily B member 1)
- PTGS2 (prostaglandin-endoperoxide synthase 2)
- FN1 (fibronectin 1)
- NRG1 (neuregulin 1)
- SQSTM1 (sequestosome 1)
- ITGA1 (integrin subunit alpha 1)
- HMGA2 (high mobility group AT-hook 2)
- TMEM156 (transmembrane protein 156)
- HSP90B1 (heat shock protein 90 beta family member 1)
- KLHL5 (kelch like family member 5)
- HLA-B (major histocompatibility complex, class I, B)
- TMSB4X (thymosin beta 4 X-linked)
- HIPK2 (homeodomain interacting protein kinase 2)
- GBE1 (1,4-alpha-glucan branching enzyme 1)
- SOX4 (SRY-box transcription factor 4)
- TRIO (trio Rho guanine nucleotide exchange factor)
- TPT1 (tumor protein, translationally-controlled 1)
- TMSB10 (thymosin beta 10)
- RAI14 (retinoic acid induced 14)
- S100A6 (S100 calcium binding protein A6)
- NDRG1 (N-myc downstream regulated 1)
- SCD (stearoyl-CoA desaturase)
- IFI27 (interferon alpha inducible protein 27)
- EFNA5 (ephrin A5)
- AKAP12 (A-kinase anchoring protein 12)
- STC2 (stanniocalcin 2)
- ARHGAP35 (Rho GTPase activating protein 35)
- GLIS3 (GLIS family zinc finger 3)
- FTL (ferritin light chain)
- FBN1 (fibrillin 1)
- FTH1 (ferritin heavy chain 1)
- SYT1 (synaptotagmin 1)
- DUSP6 (dual specificity phosphatase 6)
- AHRR (aryl hydrocarbon receptor repressor)
- SLC5A3 (solute carrier family 5 member 3)
- CXCL8 (C-X-C motif chemokine ligand 8)
- LOC102724023 (glutamine amidotransferase class 1 domain containing 3B)
- ACTG1 (actin gamma 1)
- IER3 (immediate early response 3)
- SLC35F3 (solute carrier family 35 member F3)
- ZFP36L1 (ZFP36 like 1 zinc finger CCCH-type)
- ETV1 (ETS variant transcription factor 1)
- GRB10 (growth factor receptor bound protein 10)
- MRPS6 (mitochondrial ribosomal protein S6)
- DNAH5 (dynein axonemal heavy chain 5)
- TM4SF1 (transmembrane 4 L six family member 1)
- SAMD4A (sterile alpha motif domain containing 4A)
- SFRP1 (secreted frizzled related protein 1)
- AOPEP (aminopeptidase O (putative))
- TFPI2 (tissue factor pathway inhibitor 2)
- CALU (calumenin)
- ZMYND8 (zinc finger MYND-type containing 8)
- SFTPA2 (surfactant protein A2)
- RPL38 (ribosomal protein L38)
- SERPINE2 (serpin family E member 2)
- LIMCH1 (LIM and calponin homology domains 1)
- PLIN2 (perilipin 2)
- TENM4 (teneurin transmembrane protein 4)
- ZC3HAV1 (zinc finger CCCH-type containing, antiviral 1)
- IRF2BP2 (interferon regulatory factor 2 binding protein 2)
- PDE4D (phosphodiesterase 4D)
- OSMR (oncostatin M receptor)
- HSP90AA1 (heat shock protein 90 alpha family class A member 1)
- RPL35A (ribosomal protein L35a)
- FNDC3B (fibronectin type III domain containing 3B)
- CD55 (CD55 molecule (Cromer blood group))
- PHLDA1 (pleckstrin homology like domain family A member 1)
- PTMA (prothymosin alpha)
- HMGA1 (high mobility group AT-hook 1)
- POLR2A (RNA polymerase II subunit A)
- CCND1 (cyclin D1)
- TXNRD1 (thioredoxin reductase 1)
- DENND5B (DENN domain containing 5B)
- ETV6 (ETS variant transcription factor 6)
- HLA-A (major histocompatibility complex, class I, A)
- USP34 (ubiquitin specific peptidase 34)
- NFATC2 (nuclear factor of activated T cells 2)
- MX2 (MX dynamin like GTPase 2)
- SLC7A11 (solute carrier family 7 member 11)
- AFF4 (ALF transcription elongation factor 4)
- ABCA1 (ATP binding cassette subfamily A member 1)
- LOC112694756 (uncharaterized LOC112694756)
- RNF213 (ring finger protein 213)
- CP (ceruloplasmin)
- S100A10 (S100 calcium binding protein A10)
- NAMPT (nicotinamide phosphoribosyltransferase)
- SLC25A37 (solute carrier family 25 member 37)
- TTC28 (tetratricopeptide repeat domain 28)
- LRMDA (leucine rich melanocyte differentiation associated)
- TMEM165 (transmembrane protein 165)
- SH3KBP1 (SH3 domain containing kinase binding protein 1)
- TAS2R14 (taste 2 receptor member 14)
- SLC38A1 (solute carrier family 38 member 1)
- IL6 (interleukin 6)
- IMMP2L (inner mitochondrial membrane peptidase subunit 2)
- PSD3 (pleckstrin and Sec7 domain containing 3)
- EGR1 (early growth response 1)
- SMAD3 (SMAD family member 3)
- JUN (Jun proto-oncogene, AP-1 transcription factor subunit)
- CLMN (calmin)
